Organism: Homo sapiens
Source: Harmonizome dataset Tahoe Therapeutics Tahoe 100M Perturbation Atlas
Set type: drug perturbation
Association: gene-drug perturbation associations by differential expression of gene following drug perturbation
Measurement: gene expression by RNA-seq

Increased expression (100):
SAMD4A AHNAK LAMB3 SPTBN1 APP CP SYNE2 EFNA5 HSP90B1 IGFBP3 ENO1 MCL1 DST CD55 BZW1 FTH1 LMO7 APLP2 P4HB TANC2 FNDC3B ERO1A TMC5 DTNA AHNAK2
MACF1 EZR GRB10 ANXA2 BACE2 LAMC2 HSPA5 BCAR3 PARD3 PDE4D NPEPPS CANX ITGA2 GOLGB1 PPP1R15A MYH9 RNF213 EIF1 PARP14 GFPT1 ASPH BNIP3 CAMK1D IGF1R KMT2C
OPTN SYNRG KANSL1 SEMA4B HLA-E MX1 ATP1B1 ESYT2 UBC PHF3 MINDY2 RAB1A PDIA3 MAP4K4 P4HA1 GALNT2 MYO1E PLEC PJA2 SLC35F5 MYO5B PPARD TSC22D2 HOOK2 RCOR1
SPAG9 NPAS2 IGF2BP2 DOCK5 NUMB HNRNPC CEMIP LPP TXNIP MEF2A MCU AFF4 DSPP EXT1 TPM4 PGK1 JUN AGAP1 EHBP1 KLF7 TBC1D22A GNAI3 BARX2 KDM2A CFLAR

Decreased expression (100):
- MT2A (metallothionein 2A)
- TMSB10 (thymosin beta 10)
- NDRG1 (N-myc downstream regulated 1)
- HSP90AA1 (heat shock protein 90 alpha family class A member 1)
- HMGA1 (high mobility group AT-hook 1)
- RPL23 (ribosomal protein L23)
- NUCKS1 (nuclear casein kinase and cyclin dependent kinase substrate 1)
- TOP2A (DNA topoisomerase II alpha)
- RPL9 (ribosomal protein L9)
- TPM1 (tropomyosin 1)
- RPLP1 (ribosomal protein lateral stalk subunit P1)
- TOP1 (DNA topoisomerase I)
- RPS24 (ribosomal protein S24)
- RPS8 (ribosomal protein S8)
- RPL11 (ribosomal protein L11)
- RPL35A (ribosomal protein L35a)
- RPL34 (ribosomal protein L34)
- CCNL1 (cyclin L1)
- TPT1 (tumor protein, translationally-controlled 1)
- FUT8 (fucosyltransferase 8)
- RPS19 (ribosomal protein S19)
- RTN4 (reticulon 4)
- RPL19 (ribosomal protein L19)
- HIF1A (hypoxia inducible factor 1 subunit alpha)
- ISG15 (ISG15 ubiquitin like modifier)
- RPS23 (ribosomal protein S23)
- MCTP1 (multiple C2 and transmembrane domain containing 1)
- FAM162A (family with sequence similarity 162 member A)
- RPS6 (ribosomal protein S6)
- RPLP0 (ribosomal protein lateral stalk subunit P0)
- ALCAM (activated leukocyte cell adhesion molecule)
- HSP90AB1 (heat shock protein 90 alpha family class B member 1)
- IFI27 (interferon alpha inducible protein 27)
- AREG (amphiregulin)
- RPS21 (ribosomal protein S21)
- TMSB4X (thymosin beta 4 X-linked)
- ACTG1 (actin gamma 1)
- MT1X (metallothionein 1X)
- DCBLD2 (discoidin, CUB and LCCL domain containing 2)
- KLF6 (KLF transcription factor 6)
- RBM25 (RNA binding motif protein 25)
- RPS29 (ribosomal protein S29)
- RPL26 (ribosomal protein L26)
- IER3 (immediate early response 3)
- ZFP36L1 (ZFP36 like 1 zinc finger CCCH-type)
- TXNRD1 (thioredoxin reductase 1)
- EREG (epiregulin)
- RACK1 (receptor for activated C kinase 1)
- TNFAIP2 (TNF alpha induced protein 2)
- PFN1 (profilin 1)
- SNAPC1 (small nuclear RNA activating complex polypeptide 1)
- SMC4 (structural maintenance of chromosomes 4)
- ANKRD1 (ankyrin repeat domain 1)
- RPL5 (ribosomal protein L5)
- HPCAL1 (hippocalcin like 1)
- YWHAB (tyrosine 3-monooxygenase/tryptophan 5-monooxygenase activation protein beta)
- TMBIM6 (transmembrane BAX inhibitor motif containing 6)
- RPS25 (ribosomal protein S25)
- RPLP2 (ribosomal protein lateral stalk subunit P2)
- HNRNPA2B1 (heterogeneous nuclear ribonucleoprotein A2/B1)
- AGRN (agrin)
- CENPF (centromere protein F)
- LAMA5 (laminin subunit alpha 5)
- PTMA (prothymosin alpha)
- CENPE (centromere protein E)
- ADAM9 (ADAM metallopeptidase domain 9)
- ARHGAP26 (Rho GTPase activating protein 26)
- ARL6IP1 (ARL6 interacting reticulophagy regulator 1)
- LAMA4 (laminin subunit alpha 4)
- RPS14 (ribosomal protein S14)
- PABPN1 (poly(A) binding protein nuclear 1)
- SLC38A2 (solute carrier family 38 member 2)
- RPS17 (ribosomal protein S17)
- GNAS (GNAS complex locus)
- ATP5F1E (ATP synthase F1 subunit epsilon)
- RPS5 (ribosomal protein S5)
- EEF1G (eukaryotic translation elongation factor 1 gamma)
- CYP24A1 (cytochrome P450 family 24 subfamily A member 1)
- DUSP5 (dual specificity phosphatase 5)
- LMNA (lamin A/C)
- AP2B1 (adaptor related protein complex 2 subunit beta 1)
- GARS1 (glycyl-tRNA synthetase 1)
- RBPJ (recombination signal binding protein for immunoglobulin kappa J region)
- LOC102724023 (glutamine amidotransferase class 1 domain containing 3B)
- S100A6 (S100 calcium binding protein A6)
- ITGB1 (integrin subunit beta 1)
- TUBB (tubulin beta class I)
- RPS3 (ribosomal protein S3)
- RPS16 (ribosomal protein S16)
- FOSL1 (FOS like 1, AP-1 transcription factor subunit)
- FTL (ferritin light chain)
- DEK (DEK proto-oncogene)
- F3 (coagulation factor III, tissue factor)
- LY6E (lymphocyte antigen 6 family member E)
- FRMD5 (FERM domain containing 5)
- RPS12 (ribosomal protein S12)
- FBXL5 (F-box and leucine rich repeat protein 5)
- MIS18BP1 (MIS18 binding protein 1)
- GLS2 (glutaminase 2)
- RPS27A (ribosomal protein S27a)

Set: Gallic acid_CFPAC-1
Gallic acid perturbation in CFPAC-1 cell line (Tahoe Therapeutics)
